Organism: Homo sapiens
Source: Enrichr library L1000 Kinase and GPCR Perturbations
Set type: genes differentially expressed after knockdown, knockout, mutation or overexpression of the named gene
Resource: https://clue.io/

Up-regulated or higher (300):
ADAM18, ADAP2, ADCYAP1R1, ADRA1A, AFF3, AFG2B, AKR1C4, ALLC, ALX4, ANGEL2, ANO1, AP4E1, ARL4C, ARSD, ASGR1, ASNSD1, ATP8B3, BEGAIN, BLTP2, BTRC, C19orf73, C1orf35, CACNA1G, CACNG1, CADM3,
CALCR, CALR, CATSPERB, CATSPERG, CCDC30, CCNT2, CCR3, CD53, CDIP1, CDK11A, CENPA, CENPE, CHD2, CHRNB3, CLCA2, CLCN5, CNOT4, COG2, CPA1, CPED1, CPN1, CRACDL, CRIP1, CROCC, CRYBA1,
CRYGB, CSTA, CTAGE11P, CYLC1, DDR1-DT, DGKI, DHX16, DIAPH3, DKFZP434C153, DKFZP547G183, DLGAP2, DNAH17, DNAJA4, DNAJB9, DNAJC15, DNASE2B, DOCK4, DPH5, DYRK3, EDA, EIF2B5, EPB41L4A, EPYC, ESRRB, ETV6,
FAM106A, FAM184A, FAM204A, FAM224A, FAS, FLJ20712, FLJ21369, FLRT1, FRYL, GABRQ, GADD45GIP1, GDAP1, GDPD2, GIPR, GJA9, GMEB2, GNB1L, GOLGA8G, GOLPH3L, GPR135, GPR25, GPX5, GRIK3, GRIN2B, GTPBP2,
H2AZ2, H2BC15, HAUS5, HCRTR1, HES2, HESX1, HLA-A, HOXB5, HRH4, HSD17B8, HSF2BP, HSP90B1, HTR4, IER5, IFNA1, IFNA21, IGFBP3, IL17A, IL9R, INSL6, IRS4, ISL1, ITGAM, KCNMA1, KHDC4,
KHDRBS2, KIAA0087, KIAA1654, KIR3DL3, KLF10, KLHL21, KLHL26, KLHL28, KLHL29, KLHL35, KRT19P2, L3MBTL1, LAPTM4A, LAS1L, LDAF1, LGALS13, LINC00474, LINC01565, LINS1, LIPF, LOC100093698, LOC100131298, LOC100506162, LOC100507164, LOC284244,
LOC441204, LOC57399, LOC729164, LRIT1, LY6G6E, MAPK13, MC5R, MCF2, MFAP1, MINAR1, MLNR, MOG, MORC1, MOS, MPL, MRPS11, MSH4, MTAP, MTMR7, MTRF1L, MYCNOS, NAG18, NCLN, NEUROD4, NLE1,
NME7, NOP14-AS1, NPBWR2, NPHP4, NPR1, NR0B1, NR4A3, NTNG1, NUCLEOLIN, NYX, OPN1SW, OSER1, PACC1, PADI4, PAICS, PARVB, PATZ1, PAX1, PCDHGA9, PDE5A, PDE9A, PDGFB, PGAP1, PHACTR1, PIKFYVE,
PLAGL2, PLEKHO2, PLOD3, PMS2P4, POLR2J4, POP1, POU6F2, PRAMEF12, PRKAG2, PSG1, PTBP2, QTRT1, RADX, RAPGEF5, RARS2, RBBP9, RBM26, RIOK2, RNF17, RPE65, RPL5, RPS2P45, RRN3P1, RUFY3, SCN2B,
SDK2, SEC14L3, SERINC1, SF3B4, SHBG, SLC18A1, SLC5A1, SLC5A4, SMCHD1, SNAI2, SNX17, SOCS7, SORBS2, SOX1, SOX30, SPACA1, SPAG11B, SPTLC2, SSX5, STAMBPL1, STAP2, STK4, STRN3, SYN3, SYNJ1,
TAAR3P, TACR3, TAPT1, TAS2R3, TAS2R9, TBC1D30, TBX6, TDRD1, TEP1, THSD4, TLR3, TMEM144, TMPRSS6, TNP2, TOX3, TRIM48, TRPC5, TSC2, TSPAN2, TTLL5, TULP2, TXNRD3, ULK4, USP36, VHL,
WNT2B, WRNIP1, WTAP, XAB2, XYLB, ZCCHC4, ZFAND3, ZFP69B, ZFY, ZIC3, ZMAT5, ZNF221, ZNF224, ZNF234, ZNF287, ZNF334, ZNF335, ZNF440, ZNF442, ZNF45, ZNF460, ZNF571, ZNF675, ZNF8, ZXDC

Down-regulated or lower (300):
CPNE6, C2CD5, ERC2-IT1, SIM1, PHF8, CDC20, EPB41L2, BMP6, MCM3, GATB, PEX16, HTR6, CTF1, IGF1R, PFKFB1, SH2B2, PRKRA, APOL2, ARL5A, RAB13, HOMER1, PPME1, MVP, GM2A, ANK1,
ADORA1, APBA1, NUDCD3, PHLDB1, ASIC4, ATP9B, PARG, CDKL2, HBD, RNFT2, ENDOG, HABP4, FAM86C1P, TAF6L, PRORP, KANK1, MXD1, SLC39A1, SEMA4G, ACP5, CFAP410, SCN1B, PER1, CDK13, SURF2,
DDX28, FAM149A, ATMIN, LAX1, LYPLA2P1, CARS1, COLQ, DLG4, EXOSC4, CCR10, HTR1D, PPIC, SLC6A11, SLC67A1, GJA1, RAB6A, TAPBP, CHST8, ENG, NRDC, FOXE3, TRADD, SPTLC1, COQ2, FAM13A,
CDC25C, DNA2, PSMD11, CD8B, CDR2L, ATF6B, PBLD, SLC27A5, CSK, USP13, GLUD2, SLC13A4, NIP7, CSN1S1, HCFC1, ACADVL, DDX3X, CHRD, KLF17P1, APOE, LMCD1, RBL1, PHAF1, ACOT13, TNPO2,
LIM2, GNAI2, TLX1, ASAP1, SPOCK1, CBFB, PPA2, ARHGAP35, KRT32, CIZ1, FAM89B, VAMP4, ERP44, ADARB1, CRH, VPS33A, HAB1, HARS2, OR51E2, GABRA6, SLC35C1, RMND5B, QTMAN, DZIP3, HOXB3,
PLXDC1, TLN2, NMRK2, IREB2, KCNQ1DN, FIS1, LOC100507630, KCNMB2, SMAD6, FGF6, CLIP1, NRF1, DHFR, ITIH5, SLC44A1, TSC22D4, SLC38A1, LSM1, CCT7, VCX2, CASQ2, SURF1, FCN2, POU2F2, TRAPPC12,
USP19, GPATCH3, SLC19A2, TBXAS1, EXD2, GART, EML3, CASKIN2, LETM1, CDKN2B, EPN1, INTS9, HNF1A, GLIPR1, SUCLG2, OGDH, GCAT, PAFAH1B2, OTOF, TBX1, H2AC4, CTPS2, ITSN2, DOLK, FGF22,
CNNM3, WDFY3, ADPRM, STUB1, GPR45, DESI1, MAST2, DNAJB12, NPPA, LRRC61, NUP160, DNM1, ATAD3A, COG4, NUDT13, PFDN1, MVK, CYP4A22, AKR1C3, ASIC1, SORCS3, ZMIZ1, IFNAR2, ATP9A, STK11,
EHHADH, PLK4, SNAPC2, RIT2, DNAJC16, DKC1, ACOT7, SUZ12, RECQL4, INTS3, GLRX2, AQP6, NUBPL, BMP2K, ETAA1, DOLPP1, POLR3E, LOC80054, SPHK2, RCC1L, PEF1, ANKMY1, ATP2C1, CA10, PAOX,
CD58, TRAIP, NOC2L, SLC5A3, FHL3, KCNC3, SETD3, BTD, GSDMD, FZD7, PPARD, CTDP1, DHRS12, TCF15, GCGR, KCTD7, CDK3, ANKRD2, HCN2, CLDN14, CLASP2, MYO9A, GTSE1, C1QL1, IL1RAPL1,
MEP1B, PRR16, UNC93B1, TPRA1, BMP8B, ZMIZ2, DIAPH1, DUSP13B, CAPN10, EVPL, VSIG10, ARHGEF16, FAM66D, NKTR, GCLM, IGLV6-57, CCDC25, GABARAPL3, AKAP7, STAG1, GIT1, ADAM20, TGM2, EHBP1L1, FOLR2,
CUL5, OPA1, ZNF212, EDC3, CAPN1, KIFC1, NBAS, MUC1, KLHL25, GADD45A, ATP5PF, KIAA0513, NCOA1, GNG3, LOC79999, LOC730227, KIAA0232, OR1F2P, FYN, SLC22A17, PPAN, PPP4R3B, RGS14, YIPF5, RPL6

Gene set: GPR39 knockdown 96h HA1E
